Gene list: Naproxen_LS 180
Species: Homo sapiens
Database: Harmonizome dataset Tahoe Therapeutics Tahoe 100M Perturbation Atlas
Description: Naproxen perturbation in LS 180 cell line (Tahoe Therapeutics)
Set type: drug perturbation
Association: gene-drug perturbation associations by differential expression of gene following drug perturbation
Measurement: gene expression by RNA-seq

Increased expression (100):
- GAPDH (glyceraldehyde-3-phosphate dehydrogenase)
- SLC12A2 (solute carrier family 12 member 2)
- PTMA (prothymosin alpha)
- RPS6 (ribosomal protein S6)
- RPS2 (ribosomal protein S2)
- TXNIP (thioredoxin interacting protein)
- MUC6 (mucin 6, oligomeric mucus/gel-forming (gene/pseudogene))
- SPTBN1 (spectrin beta, non-erythrocytic 1)
- EEF1A1 (eukaryotic translation elongation factor 1 alpha 1)
- SRRM2 (serine/arginine repetitive matrix 2)
- FTH1 (ferritin heavy chain 1)
- PRRC2C (proline rich coiled-coil 2C)
- EZR (ezrin)
- H1-0 (H1.0 linker histone)
- RBM39 (RNA binding motif protein 39)
- GPRC5A (G protein-coupled receptor class C group 5 member A)
- AHNAK (AHNAK nucleoprotein)
- AREG (amphiregulin)
- PHLDA1 (pleckstrin homology like domain family A member 1)
- RPS12 (ribosomal protein S12)
- RPL4 (ribosomal protein L4)
- EREG (epiregulin)
- CALR (calreticulin)
- ONECUT3 (one cut homeobox 3)
- MUC13 (mucin 13, cell surface associated)
- PCBP2 (poly(rC) binding protein 2)
- HSP90AB1 (heat shock protein 90 alpha family class B member 1)
- ERRFI1 (ERBB receptor feedback inhibitor 1)
- TNFRSF10B (TNF receptor superfamily member 10b)
- NFAT5 (nuclear factor of activated T cells 5)
- FAM13A (family with sequence similarity 13 member A)
- HSPA8 (heat shock protein family A (Hsp70) member 8)
- RNF43 (ring finger protein 43)
- AP2B1 (adaptor related protein complex 2 subunit beta 1)
- SOX9 (SRY-box transcription factor 9)
- CTNNB1 (catenin beta 1)
- BRD2 (bromodomain containing 2)
- SRRM1 (serine and arginine repetitive matrix 1)
- PGAM4 (phosphoglycerate mutase family member 4)
- TNS4 (tensin 4)
- HSPA5 (heat shock protein family A (Hsp70) member 5)
- NR4A1 (nuclear receptor subfamily 4 group A member 1)
- VMP1 (vacuole membrane protein 1)
- RNF145 (ring finger protein 145)
- ETS2 (ETS proto-oncogene 2, transcription factor)
- H1-4 (H1.4 linker histone, cluster member)
- NKD1 (NKD inhibitor of Wnt signaling pathway 1)
- MKNK2 (MAPK interacting serine/threonine kinase 2)
- TLN1 (talin 1)
- AGAP1 (ArfGAP with GTPase domain, ankyrin repeat and PH domain 1)
- CENPF (centromere protein F)
- TOP2A (DNA topoisomerase II alpha)
- PNN (pinin, desmosome associated protein)
- DUSP4 (dual specificity phosphatase 4)
- PHIP (PHIP subunit of CUL4-Ring ligase complex)
- ANKRD11 (ankyrin repeat domain 11)
- ATP2B1 (ATPase plasma membrane Ca2+ transporting 1)
- RPS17 (ribosomal protein S17)
- PDZD8 (PDZ domain containing 8)
- PPP1R15A (protein phosphatase 1 regulatory subunit 15A)
- BAZ2A (bromodomain adjacent to zinc finger domain 2A)
- CTNND1 (catenin delta 1)
- ANKRD12 (ankyrin repeat domain 12)
- KMT2E (lysine methyltransferase 2E (inactive))
- FNDC3B (fibronectin type III domain containing 3B)
- NAP1L1 (nucleosome assembly protein 1 like 1)
- TNRC18 (trinucleotide repeat containing 18)
- MKI67 (marker of proliferation Ki-67)
- TRA2A (transformer 2 alpha homolog)
- GOLGA4 (golgin A4)
- CHD1 (chromodomain helicase DNA binding protein 1)
- EEF1G (eukaryotic translation elongation factor 1 gamma)
- CKAP5 (cytoskeleton associated protein 5)
- EGFR (epidermal growth factor receptor)
- SPTAN1 (spectrin alpha, non-erythrocytic 1)
- FOXJ3 (forkhead box J3)
- NPM1 (nucleophosmin 1)
- VEGFA (vascular endothelial growth factor A)
- SMYD3 (SET and MYND domain containing 3)
- TMF1 (TATA element modulatory factor 1)
- IFIT2 (interferon induced protein with tetratricopeptide repeats 2)
- PAPOLA (poly(A) polymerase alpha)
- CEMIP (cell migration inducing hyaluronidase 1)
- SRSF4 (serine and arginine rich splicing factor 4)
- MBD5 (methyl-CpG binding domain protein 5)
- HMGB2 (high mobility group box 2)
- MPRIP (myosin phosphatase Rho interacting protein)
- SET (SET nuclear proto-oncogene)
- GAREM1 (GRB2 associated regulator of MAPK1 subtype 1)
- DSPP (dentin sialophosphoprotein)
- TPM3 (tropomyosin 3)
- MYO10 (myosin X)
- MGAT5 (alpha-1,6-mannosylglycoprotein 6-beta-N-acetylglucosaminyltransferase)
- DSCAM (DS cell adhesion molecule)
- ASH1L (ASH1 like histone lysine methyltransferase)
- TRIO (trio Rho guanine nucleotide exchange factor)
- RPL26 (ribosomal protein L26)
- PRP4K (pre-mRNA processing factor kinase PRP4K)
- MUC5B (mucin 5B, oligomeric mucus/gel-forming)
- TEAD1 (TEA domain transcription factor 1)

Decreased expression (100):
- TMSB10 (thymosin beta 10)
- NALF1 (NALCN channel auxiliary factor 1)
- NPSR1 (neuropeptide S receptor 1)
- TPT1 (tumor protein, translationally-controlled 1)
- PIGR (polymeric immunoglobulin receptor)
- ATP1B1 (ATPase Na+/K+ transporting subunit beta 1)
- KRT18 (keratin 18)
- PTPRR (protein tyrosine phosphatase receptor type R)
- PTPRK (protein tyrosine phosphatase receptor type K)
- RPL35A (ribosomal protein L35a)
- PGK1 (phosphoglycerate kinase 1)
- GFPT1 (glutamine--fructose-6-phosphate transaminase 1)
- TPM4 (tropomyosin 4)
- PPARG (peroxisome proliferator activated receptor gamma)
- GCC2 (GRIP and coiled-coil domain containing 2)
- POTEF (POTE ankyrin domain family member F)
- LDHA (lactate dehydrogenase A)
- TTC3 (tetratricopeptide repeat domain 3)
- S100A6 (S100 calcium binding protein A6)
- VDAC1 (voltage dependent anion channel 1)
- IER3 (immediate early response 3)
- ANXA2 (annexin A2)
- AGR2 (anterior gradient 2, protein disulphide isomerase family member)
- BCAT1 (branched chain amino acid transaminase 1)
- HMGA1 (high mobility group AT-hook 1)
- RPLP0 (ribosomal protein lateral stalk subunit P0)
- LGALS4 (galectin 4)
- BIRC6 (baculoviral IAP repeat containing 6)
- MUC17 (mucin 17, cell surface associated)
- MUC5AC (mucin 5AC, oligomeric mucus/gel-forming)
- CANX (calnexin)
- ANTXR2 (ANTXR cell adhesion molecule 2)
- MON2 (MON2 regulator of endosome-to-Golgi trafficking)
- EPCAM (epithelial cell adhesion molecule)
- SCD (stearoyl-CoA desaturase)
- RPS24 (ribosomal protein S24)
- HSP90AA1 (heat shock protein 90 alpha family class A member 1)
- ITGA6 (integrin subunit alpha 6)
- LOC112694756 (uncharaterized LOC112694756)
- SPINT2 (serine peptidase inhibitor, Kunitz type 2)
- GMDS (GDP-mannose 4,6-dehydratase)
- FBXW7 (F-box and WD repeat domain containing 7)
- HSPD1 (heat shock protein family D (Hsp60) member 1)
- CCND1 (cyclin D1)
- S100A14 (S100 calcium binding protein A14)
- SLC7A11 (solute carrier family 7 member 11)
- KLK10 (kallikrein related peptidase 10)
- P4HA1 (prolyl 4-hydroxylase subunit alpha 1)
- BACE2 (beta-secretase 2)
- KRT19 (keratin 19)
- PDIA3 (protein disulfide isomerase family A member 3)
- TFF3 (trefoil factor 3)
- SLC35F3 (solute carrier family 35 member F3)
- HSP90B1 (heat shock protein 90 beta family member 1)
- GRIN2B (glutamate ionotropic receptor NMDA type subunit 2B)
- SERPINB5 (serpin family B member 5)
- ENO1 (enolase 1)
- SLC35A3 (solute carrier family 35 member A3)
- VCL (vinculin)
- SORBS2 (sorbin and SH3 domain containing 2)
- PIBF1 (progesterone immunomodulatory binding factor 1)
- TFF1 (trefoil factor 1)
- ANXA3 (annexin A3)
- SERPINE2 (serpin family E member 2)
- ZNF33A (zinc finger protein 33A)
- EPS8 (EGFR pathway substrate 8, signaling adaptor)
- ICA1 (islet cell autoantigen 1)
- MYL12A (myosin light chain 12A)
- FTL (ferritin light chain)
- RAP1B (RAP1B, member of RAS oncogene family)
- RPS6KA5 (ribosomal protein S6 kinase A5)
- PDE4D (phosphodiesterase 4D)
- COPB2 (coat protein complex I subunit beta 2)
- IARS1 (isoleucyl-tRNA synthetase 1)
- HNRNPK (heterogeneous nuclear ribonucleoprotein K)
- TFRC (transferrin receptor)
- ZNF518A (zinc finger protein 518A)
- RALGPS2 (Ral GEF with PH domain and SH3 binding motif 2)
- RAD21 (RAD21 cohesin complex component)
- ZNF562 (zinc finger protein 562)
- MRPS6 (mitochondrial ribosomal protein S6)
- SCFD1 (sec1 family domain containing 1)
- CSTB (cystatin B)
- PTPRB (protein tyrosine phosphatase receptor type B)
- RPS5 (ribosomal protein S5)
- RPL23 (ribosomal protein L23)
- ARF4 (ARF GTPase 4)
- TM9SF3 (transmembrane 9 superfamily member 3)
- FBXO11 (F-box protein 11)
- KCNK1 (potassium two pore domain channel subfamily K member 1)
- CD46 (CD46 molecule)
- CFAP73 (cilia and flagella associated protein 73)
- PERP (p53 apoptosis effector related to PMP22)
- LAMA4 (laminin subunit alpha 4)
- RNF217 (ring finger protein 217)
- SPDYA (speedy/RINGO cell cycle regulator family member A)
- DDX5 (DEAD-box helicase 5)
- BTBD9 (BTB domain containing 9)
- ITFG1 (integrin alpha FG-GAP repeat containing 1)
- RAB3GAP1 (RAB3 GTPase activating protein catalytic subunit 1)
